Organism: Homo sapiens
Source: Enrichr library LINCS L1000 Chem Pert
Set type: genes differentially expressed after treatment with a drug or compound
Resource: https://clue.io/

Up-regulated or higher (67):
PPP1R3C, DHCR24, MARCKS, STC1, NSDHL, FDPS, DAB2, NPC2, CYP51A1, F13A1, SQLE, IFI27, TMEM97, HMOX1, IDI1, HSPA1A, RPS4Y1, CYP4B1, HMGCR, SCD, AKR1C3, ALDOC, EBP, CD24, TRIB3,
HSPA6, AGTR1, FTH1, ENO2, SELENOP, ACSL3, DDX3Y, FADS1, FADS2, SPAG4, ERG28, SREBF2, MEIS1, FDFT1, NXN, HMGCS1, MAPT, GAS1, MSMO1, ACAT2, GPX3, LSS, LDLR, ME1, KLK11,
TSC22D3, C6orf62, AKR1C2, FASN, LPIN1, TM7SF2, S100P, CRIP1, GLUL, MAFB, CYP1B1, SC5D, EIF1AY, DHCR7, INSIG1, ACLY, HSD17B7

Down-regulated or lower (24):
- ST14 (ST14 transmembrane serine protease matriptase)
- ASPM (assembly factor for spindle microtubules)
- MELK (maternal embryonic leucine zipper kinase)
- PPARG (peroxisome proliferator activated receptor gamma)
- COTL1 (coactosin like F-actin binding protein 1)
- NUP85 (nucleoporin 85)
- SATB2 (SATB homeobox 2)
- MATN2 (matrilin 2)
- HLA-DQB1 (major histocompatibility complex, class II, DQ beta 1)
- HLA-DQA1 (major histocompatibility complex, class II, DQ alpha 1)
- KIF20A (kinesin family member 20A)
- CCNA2 (cyclin A2)
- DLGAP5 (DLG associated protein 5)
- ARL4C (ARF like GTPase 4C)
- SLC37A4 (solute carrier family 37 member 4)
- CD52 (CD52 molecule)
- PTN (pleiotrophin)
- NDC80 (NDC80 kinetochore complex component)
- KIF14 (kinesin family member 14)
- F2RL1 (F2R like trypsin receptor 1)
- TOP2A (DNA topoisomerase II alpha)
- PBK (PDZ binding kinase)
- ID3 (inhibitor of DNA binding 3)
- ID1 (inhibitor of DNA binding 1)

Gene list: LJP005 HCC515 24H-PHA-665752-10
